CPC006 HT29 6H-curcubitacin i-10.0
Homo sapiens, Enrichr library LINCS L1000 Chem Pert

Set type: genes differentially expressed after treatment with a drug or compound
Resource: https://clue.io/

Up-regulated or higher (212):
AASS, ABLIM1, ACACA, ACAN, ACSF2, ACTB, ACTG1, ADAP2, ADCYAP1, ADD1, ADH5, ADRA2A, AIRIM, ALDH1L1, ALDOB, ANKRA2, ANKRD17, ANP32A, AOX1, AP1M2, APOE, ARC, ARHGAP12, ARHGAP28, ARHGEF15,
ARHGEF3, ARID5B, ART1, ASB4, ASB6, ASRGL1, ASXL2, ATG9A, ATP11A, ATXN10, AVIL, BAP1, BBX, BCLAF1, BOP1, C11ORF48, C11orf71, C1QA, C1QB, C2CD5, C2orf68, C5, CA14, CACNG4, CACNG5,
CALCRL, CALR, CALU, CAPN10, CAPZA2, CBLL1, CCDC106, CCDC59, CCHCR1, CCL25, CCND2, CD244, CD99, CDC40, CDH15, CDHR1, CENPI, CEP76, CFH, CFLAR, CHMP1B, CHRNA4, CHRNA9, CLN3, CMKLR1,
CNPY2, CNTNAP2, COL1A1, COPS3, COPZ2, CPD, CPS1, CREB1, CREB3L1, CRTC3, CRY2, CT62, CTBP1, CTBP2, CTIF, CTNNAL1, CYP2W1, CYTH1, DCAF10, DCTD, DGCR11, DICER1, DKK3, DNAH9, DNAI2,
DNASE1L1, DNASE1L2, DNMT3L, DPM2, DSPP, DTL, DYRK2, EDEM3, EI24, ELAVL1, EP300, EPHA3, EPOR, EPS8L1, ERLIN1, ESD, ETV2, FAM149B1, FBL, FBXL12, FBXL6, FGF23, FOXRED2, GAA, GAS2,
GLP2R, GNAS, GPC1, GPR37, GPT, GTSE1, GULP1, H3C11, HAUS5, HDC, HEBP1, HEMK1, HEY1, HIC2, HLF, HLTF, HMX1, HNF4G, HOMER2, HOXD1, HRC, HSD17B11, HSP90B1, INTS3, ITPR1,
JPT2, JUN, KIF5C, KXD1, LAP3, LINC00472, LOXL1, LYRM1, MAIP1, MNAT1, MPIG6B, MVB12B, NALF1, NFATC3, NOP14-AS1, NOX4, OGG1, OR2B2, PAX4, PDIA3, PIGB, PKP3, PLCE1, PMM2, PPARG,
PRCP, PRKAG2, PSMD9, PTK2B, PYCR1, RABL6, RAD51C, RBMX, REEP5, RFC2, SH3BP5, SLC22A1, SMC1A, SNCA, SORBS3, SPACA9, STUM, STXBP2, SYK, SYNGR3, SZRD1, TAF4, TBC1D1, TCERG1, TFDP2,
TNK2, TP53, TRIM13, TSC22D3, TSPAN3, UBE2C, UBQLN2, UNC93B1, VAV3, VWA7, WWOX, XPNPEP2

Down-regulated or lower (90):
HLA-DRA, FOXK2, ALX3, GABRE, ASAP3, HCG4B, SESN1, DDX3X, NRSN2, RECK, CHST3, COBLL1, ADAM5, GPR161, FGFR2, ASGR1, SERPINE1, ETF1, CYLC1, ANKRD46, HAND2, DRD1, ELP5, CLPTM1, CYP2A7P1,
ANK2, LDAH, B4GALT7, CDK16, TUBB6, AGK, OXCT1, ARF1, CLDN11, PRR16, L1CAM, TP53BP1, NRAS, ACHE, BZW1, GCNT3, MAPKAPK2, LINC01565, FHL1, RPL39L, BCL6, GRIK3, DPP6, FASTKD1, CETP,
NR4A3, CDC14A, PRMT8, CDH2, NABP2, CRK, AURKA, AGGF1, EPO, API5, MSH6, CPOX, PLCB3, AUP1, CADM3, HIF1AN, ALDOA, PCM1, GSPT1, HS3ST1, NUMA1, NRTN, GRIA3, ABHD2, MRPL19,
COPB2, RXYLT1, MTCL1, GGA1, NUS1P3, PSMD10, NPRL2, ARL1, ABCE1, COPS7B, SGF29, DRC4, ALDH9A1, CLEC1B, TNIP1
